Organism: Homo sapiens
Source: Harmonizome dataset Tahoe Therapeutics Tahoe 100M Perturbation Atlas
Set type: drug perturbation
Association: gene-drug perturbation associations by differential expression of gene following drug perturbation
Measurement: gene expression by RNA-seq

Increased expression (100):
- MYH9 (myosin heavy chain 9)
- CEP250 (centrosomal protein 250)
- LOC112694756 (uncharaterized LOC112694756)
- HNRNPA2B1 (heterogeneous nuclear ribonucleoprotein A2/B1)
- NUMA1 (nuclear mitotic apparatus protein 1)
- EEF2 (eukaryotic translation elongation factor 2)
- YBX3 (Y-box binding protein 3)
- CPNE1 (copine 1)
- IGFBP3 (insulin like growth factor binding protein 3)
- TNIP1 (TNFAIP3 interacting protein 1)
- BHLHE40 (basic helix-loop-helix family member e40)
- NONO (non-POU domain containing octamer binding)
- SMAD3 (SMAD family member 3)
- ABL1 (ABL proto-oncogene 1, non-receptor tyrosine kinase)
- MSN (moesin)
- CD59 (CD59 molecule (CD59 blood group))
- STEAP3 (STEAP3 metalloreductase)
- ANKRD11 (ankyrin repeat domain 11)
- TOP2A (DNA topoisomerase II alpha)
- SET (SET nuclear proto-oncogene)
- CENPF (centromere protein F)
- AKAP12 (A-kinase anchoring protein 12)
- HNRNPA1 (heterogeneous nuclear ribonucleoprotein A1)
- HNRNPH1 (heterogeneous nuclear ribonucleoprotein H1)
- SEPTIN2 (septin 2)
- HNRNPU (heterogeneous nuclear ribonucleoprotein U)
- FTH1 (ferritin heavy chain 1)
- MPRIP (myosin phosphatase Rho interacting protein)
- PRELID2 (PRELI domain containing 2)
- RAD23B (RAD23 nucleotide excision repair protein B)
- APLP2 (amyloid beta precursor like protein 2)
- DYNC1H1 (dynein cytoplasmic 1 heavy chain 1)
- RNF145 (ring finger protein 145)
- MKI67 (marker of proliferation Ki-67)
- ACTG1 (actin gamma 1)
- SDC4 (syndecan 4)
- PLEC (plectin)
- SON (SON DNA and RNA binding protein)
- HLA-B (major histocompatibility complex, class I, B)
- PDGFA (platelet derived growth factor subunit A)
- ERGIC3 (ERGIC and golgi 3)
- RPL3 (ribosomal protein L3)
- NIBAN2 (niban apoptosis regulator 2)
- NCAPD2 (non-SMC condensin I complex subunit D2)
- DSCAM (DS cell adhesion molecule)
- RAD21 (RAD21 cohesin complex component)
- CAPRIN2 (caprin family member 2)
- EIF4H (eukaryotic translation initiation factor 4H)
- PKM (pyruvate kinase M1/2)
- CNOT12 (CCR4-NOT transcription complex subunit 12)
- PALM2AKAP2 (PALM2 and AKAP2 fusion)
- KPNB1 (karyopherin subunit beta 1)
- GOLIM4 (golgi integral membrane protein 4)
- KMT2D (lysine methyltransferase 2D)
- MINK1 (misshapen like kinase 1)
- CNBP (CCHC-type zinc finger nucleic acid binding protein)
- ERRFI1 (ERBB receptor feedback inhibitor 1)
- SRRM2 (serine/arginine repetitive matrix 2)
- XRN2 (5'-3' exoribonuclease 2)
- DGKD (diacylglycerol kinase delta)
- GIGYF2 (GRB10 interacting GYF protein 2)
- CAPRIN1 (cell cycle associated protein 1)
- YWHAE (tyrosine 3-monooxygenase/tryptophan 5-monooxygenase activation protein epsilon)
- ACIN1 (apoptotic chromatin condensation inducer 1)
- YAP1 (Yes1 associated transcriptional regulator)
- SEMA4B (semaphorin 4B)
- YWHAG (tyrosine 3-monooxygenase/tryptophan 5-monooxygenase activation protein gamma)
- GOLGA2 (golgin A2)
- SREK1 (splicing regulatory glutamic acid and lysine rich protein 1)
- HERC1 (HECT and RLD domain containing E3 ubiquitin protein ligase family member 1)
- NUP58 (nucleoporin 58)
- SSH1 (slingshot protein phosphatase 1)
- G3BP1 (G3BP stress granule assembly factor 1)
- APP (amyloid beta precursor protein)
- ELL2 (elongation factor for RNA polymerase II 2)
- MAP2K1 (mitogen-activated protein kinase kinase 1)
- USP22 (ubiquitin specific peptidase 22)
- HSPA8 (heat shock protein family A (Hsp70) member 8)
- PRRC2A (proline rich coiled-coil 2A)
- SUPT6H (SPT6 homolog, histone chaperone and transcription elongation factor)
- PCBP2 (poly(rC) binding protein 2)
- CIB1 (calcium and integrin binding 1)
- P4HA2 (prolyl 4-hydroxylase subunit alpha 2)
- CAVIN1 (caveolae associated protein 1)
- ALKBH5 (alkB homolog 5, RNA demethylase)
- NR1D2 (nuclear receptor subfamily 1 group D member 2)
- BSG (basigin (Ok blood group))
- ACTN1 (actinin alpha 1)
- NCOA6 (nuclear receptor coactivator 6)
- STAG3 (STAG3 cohesin complex component)
- NEDD4 (NEDD4 E3 ubiquitin protein ligase)
- CALR (calreticulin)
- CTTN (cortactin)
- TPM3 (tropomyosin 3)
- SFTPA2 (surfactant protein A2)
- CAND1 (cullin associated and neddylation dissociated 1)
- CALU (calumenin)
- PABPC1 (poly(A) binding protein cytoplasmic 1)
- SNX14 (sorting nexin 14)
- RALY (RALY heterogeneous nuclear ribonucleoprotein)

Decreased expression (100):
GAPDH HMGA2 ITGA2 ZC3HAV1 SEMA3A IMMP2L VIM ZBTB20 KCNMA1 INTS6 DPYD MBNL1 ERC2 BIRC3 ATM FMN1 ZSWIM6 SERPINE2 LRCH3 GNAS PBX3 CTNNA1 TCF12 HSPA5 TMSB10
TANC2 PRSS23 RAI14 BRAF PRKCA MKLN1 ARHGEF28 MBD5 EXOC4 SLC38A2 RIGI ENO1 TAS2R14 BICD1 FNDC3B BBX CD55 PCNX4 NALCN DENND5B ABL2 ETV6 IER3 ARMH4 DST
NUFIP2 SAMD4A DEK UBE2E2 NAV3 MAML3 AP3B1 BMPR2 HDAC9 GPC6 MAP3K5 FNDC3A VCL PIAS1 SCLT1 IGF2 PRH1 SMURF2 SBF2 BABAM2 BPTF RABGEF1 GPATCH2L FBXL17 GLS2
PLEKHA5 RIMS2 UGGT2 AK1 CCND1 WWOX MAPKAP1 FBXL7 TBCA ZC3H12B TTC17 MYO9A NKTR FARP1 ATG7 NUP153 ARL8B EGR1 PTK2 HMGB1 NPR2 TPT1 FOXO3 USP34 MYCBP2

Gene list: Drospirenone_SW 1271
Drospirenone perturbation in SW 1271 cell line (Tahoe Therapeutics)
